Organism: Homo sapiens
Source: Harmonizome dataset CMAP Signatures of Differentially Expressed Genes for Small Molecules
Set type: small molecule perturbation
Association: gene-small molecule associations by differential expression of gene following small molecule perturbation
Measurement: gene expression by microarray

Increased expression (98):
ATP8B2 KIR2DL4 RRBP1 CDC14B SLC30A3 CCL27 EPHB2 PLSCR4 ATP9A WNT16 HNF1A PCSK5 INHBA BMP15 FKBP10 CYP7B1 GRIK5 PON3 TFAP2A PDGFD OTOR KRT24 MORC1 KRT6B GBP1
ZNF749 SLC7A8 NRP1 MYRIP SNAP25 GRM6 BICD1 ARPIN ALOX5 RUNX1 DUSP13B BLTP1 RPS4Y1 ALOX12 ISG20L2 THSD4 PIP5K1A ACADS CLCA2 PDLIM3 TSHR NCOR2 FLI1 EPM2A CAPN9
PIK3CD NFATC1 ARHGEF4 DMP1 ARHGAP26 NR2E3 FABP3 ST8SIA3 HFE BCL11A MYH14 PGLYRP4 ING2 SLC25A37 ING1 KCNQ3 KCNK5 GPR143 OGFR SPAM1 OGA NOX5 NOX3 PAX5 MX1
ZFHX2 LMF2 S100A8 NF1 CYP2A6 ADAM22 SPHK2 RBM48 NEAT1 EIF4EBP2 CD53 A4GNT TCP11L1 XAF1 ELN HR PKNOX2 IL2 UNC119 SLC22A14 WSCD1 PDHA2 MAST3

Decreased expression (98):
ADPRM AP1B1 AP1G2 ARID3B ARRB1 ASPHD1 BAG4 BCL9 C1orf35 CAPN15 CASP3 CHRM3 CLCN5 CPPED1 DHX57 ECHDC3 ENO2 ERMAP ETAA1 FAM110B FKBP5 FSTL3 GBP2 GLB1L2 GLS2
GRAMD4 GUF1 HYAL2 IFNAR1 INO80D JMJD4 KCNN4 KIAA0319L LMBR1L LRP5 MAB21L4 MAGI1 MALL MAP3K20 MAP3K8 MAPK12 MICAL3 MTA2 MYO9A NME5 NRGN NUDT18 P2RY2 P3H1 PACSIN3
PHC1 PLA2G15 PLCB3 PLD3 PNPLA6 POLH POMT2 PRELID3A PRF1 PYCR3 RAB3A RCBTB1 RCBTB2 RPH3AL RWDD3 S100A9 SGTA SLC16A10 SLCO4A1 SLN SPRY2 STAG3L1 STX1A SYCP2 TGFBRAP1
THAP1 THBS3 TMEM132A TMEM254 TMPRSS3 TRABD TRAF2 TRIM21 TRMT2A UBE2NL ULBP2 VGF VPS54 ZC3H12A ZNF134 ZNF141 ZNF211 ZNF329 ZNF442 ZNF580 ZNF639 ZNF767P ZNF862

Gene set: edrophonium chloride-5001
